# Hypertension C0020538 rat GSE2739 sample 209

Organism: Rattus norvegicus
Source: Enrichr library Disease Perturbations from GEO
Set type: genes differentially expressed in disease samples or models against controls
Resource: http://www.ncbi.nlm.nih.gov/geo/

Up-regulated or higher (181):
Pabpc4, LOC499182, Rpl19l4, Mfsd6, Ubb, RT1-CE12, Vamp3, Picalm, Pcm1, mt-Co3, Rbm25, Kif13a, Spock2, Gpd2, Atrn, Rps27l, Atp1b3, Tmsb4x, Slc5a3, Hsph1, Xdh, Hnrnpa3, Igf1r, Ivns1abp, Qdpr,
Pls3, Cbfb, Hnrnpa2b1, Mapt, Nudt4, Rpl27, Rps29, Gdi2, Hsp90ab1, mt-Cytb, Zfp386, Rps27a, Sparc, Zfand6, C1d, Pf4, Gstt2, Hspa1b, Tpt1, Snap23, Comt, Sdcbp, Tjp1, Ahnak, Mfge8,
Plp1, Hnrnpk, Cpe, Map3k12, Psma3, Psmd11, Morf4l2, Tsc22d1, Naca, Slc2a1, Zranb2, Srsf5, Nfkbia, Hbb-b1, Zfp36l1, RT1-CE16, Rpl9, Slc12a2, Serpinb9, Eif4a2, Akap8, LOC361942, Dnaja1, Mal, Crp,
Cdc42, B2m, Mycbp2, Canx, Maoa, Rpl31, Hmgb1-ps33, Ttr, Nktr, Rpl23, Csrp1, Eif4g2, Ptprm, Stmn1, Nr1d2, Serinc5, Cnbp, Psma6, Jag1, mt-Nd5, Irf7, Dcaf6, LOC100366233, LOC100362049, Rpl39,
LOC100362110, Mog, mt-Nd1, Ccnl1, Rps3a, Tf, Ddx3x, Cnot2, Psmb4, Cstb, mt-Nd2, Hspd1, Sult5a1, Map3k1, Rpl27a, Apod, LOC100363434, P4ha1, Mgst2, Ifnar1, Rab10, Dmtf1, Stip1, Col1a1,
Cd9, Serinc1, Creg1, Cox7b, Ctsl, Nxf1, Dab2, Tfrc, Lpl, Ptp4a1, Rps6, mt-Atp6, Grm3, Sult1a1, LOC499355, Hbbl1, Klf9, Klf13, Rps24l7, Bclaf1, HBA1, mt-Co1, Capza2, Idi1, Psmb8,
Ugt8, Sgk1, Csde1, Slfn2, Mx2, Srsf2, Cryab, Eef1a1, Ireb2, Prdx1, Hspa1a, mt-Co2, Ybx1, Hspa8, Tfpi, Mat2a, Lamp2, Aldh1a1, Plat, SLCO1A2, LOC691795, Ttc3, Rps4x, Selenop, Ogt,
Kdr, Hsp90aa1, Pecam1, Pomp, Alpl, Pmepa1, Slc25a51

Down-regulated or lower (418):
Acta2, Actb, Actg1, Adcy2, Add1, Adgrl1, Agrn, Agt, Akap11, Akr1a1, Akt1, Aldh2, Aldh7a1, Aldoa, Aldoc, Anxa5, Ap2m1, Aph1a, Aplp2, Apoe, App, Aqp4, Arc, Arf1, Arf3,
Arf4, Arf5, Arf6, Arhgap1, Atp1a1, Atp1a2, Atp1b1, Atp1b2, Atp2a2, Atp5f1b, Atp5f1d, Atp5mc2, Atp5pb, Atp5pf, Atp6v0c, Atp6v1f, Atp9b, Basp1, Bcan, Bhlhe41, Bin1, Bsg, C1qb, C1r, C4b,
Ca4, Calm1, Calm2, Calm3, Camk2b, Camk2n1, Capns1, Cav1, Cavin3, Cck, Cd59b, Cd63, Cd81, Cdc37, Cfl1, Chn1, Ckb, Clu, Cnih2, Cnp, Cntnap1, Cox4i1, Cox4i2, Cox5a, Cox5b,
Cox6a1, Cox8a, Crip2, Crtap, Csnk1g2, Csnk2b, Cspg5, Cst3, Ctbp1, Ctdsp1, Ctsb, Ctsd, Ctss, Ctxn1, Cx3cl1, Cxcl14, Cyc1, Cyfip2, Dact2, Dcakd, Dctn1, Ddc, Ddn, Ddr1, Ddt,
Dgkz, Dlg4, Dnm1, Ece1, Eef1a2, Eef1g, Eef2, Egfl7, Egr1, Eif4h, Elob, Eno1, Ezr, F2r, Fabp6, Fam234a, Fau, Fez1, Fhip2a, Fkbp1a, Flot1, Flot2, Fmo1, Fn1, Ftl1,
Fxyd1, Gaa, Gabarapl2, Gabbr1, Gap43, Gapdh, Gas7, Gatm, Gda, Gde1, Gfap, Git1, Gja1, Glud1, Glul, Gm2a, Gnai2, Gnao1, Gnas, Gnb2, Gpx1, Grb2, Grik5, Grina, Grn,
Gsta1, Gstm1, Gstm7, Gstp1, Gucy1b1, H3f3b, Hcrt, Hdlbp, Higd2a, Hmga1, Hmgcs1, Hnrnpab, Hpca, Hspb1, Huwe1, Hyal2, Icam2, Id1, Id2, Id3, Inf2, Inpp4a, Iqsec1, Itga1, Itgb1,
Itm2b, Jtb, Jun, Klf4, Klf6, Ldhb, Lgals1, Lipe, Litaf, LOC100364212, LOC257642, RT1-T24-4, Ndufs6, Scd3, Rpl32l3, Rpl23a-ps20, Mag, Maob, Map1lc3a, Mapk3, Mboat7, Mbp, Mdh1, Mdh2, Mgp,
Mif, Mobp, Mprip, Mrfap1, Msmo1, Mt1a, Mt2, Mt3, Mtarc2, Myl6b, Myrf, Ncdn, Ndrg2, Ndrg4, Ndufa8, Ndufb2, Ndufb9, Ndufc2, Ndufs7, Nell2, Nfkb1, Ninj1, Nme2, Nnat, Ca2,
Nr4a1, Nrarp, Nrgn, Ntsr2, Nucb1, Oaz1, Olfm1, Olr1469, P4hb, Pam, Papss1, Pcbp4, Pcdhga1, Pde2a, Pdk2, Pdlim4, Pea15, Pebp1, Pex14, Pfkm, Pfn1, Pgam1, Pgk1, Phb2, Pip4p1,
Pip5k1c, Pitpna, Pja2, Pkm, Plekhm2, Pllp, Plpp3, Pou3f3, Ppp1ca, Ppp1cc, Ppp1r9b, Ppp2cb, Ppp2r1a, Ppp2r5a, Prdx2, Prdx6, Prkar1a, Prkar1b, Prnp, Psap, Psmb5, Psmd2, Ptms, Ptov1, Ptprs,
Pttg1ip, Pygb, Rab11b, Rab11fip3, Rabac1, Rack1, Ralgds, Rara, Rasgrf1, Reep2, Rgcc, Bacc1, Rpl8l1, RGD1562409, Rpl12l2, Rhoa, Rida, Rnf112, Rpl10, Rpl12, Rpl13a, Rpl14, Rpl15, Rpl17-ps1, Rpl18,
Rpl18a, Rpl28, Rpl29, Rpl3, Rpl30, Rpl35, Rpl36, Rpl6, Rpl7a, Rpl8, Rplp0, Rplp2, Rpn1, Rpn2, Rps10, Rps14, Rps15a, Rps16, Rps17, Rps18, Rps19, Rps2, Rps21, Rps23, Rps25,
Rps26, Rps7, Rps9, Rpsa, RT1-A2, RT1-DMa, RT1-A, Rtn1, S100b, Scarb1, Scg3, Scn1b, Sdc4, Sdha, Septin5, Serbp1, Serpine2, Serpinh1, Sirpa, Sirt2, Slc12a5, Slc16a1, Slc1a3, Slc25a1, Slc25a17,
Slc25a23, Slc25a3, Slc25a4, Slc25a5, Slc27a1, Slc3a2, Slc6a1, Slc6a8, Slc7a5, Snap25, Snn, Snrnp70, Snrpb, Snrpn, Sod1, Sox13, Sparcl1, Spint2, Spry1, Sptan1, Sptbn2, Sqle, Srpk2, Ssh3, Stx1a,
Stx1b, Stxbp1, Syn1, Tecr, Thra, Tle5, Tln1, Tmed10, Tmem47, Tmem59, Tnk2, Tns3, Tom1l2, Tomm20, Tomm6, Tpi1, Tpm1, Tprg1l, Trim8, Triobp, Tspan17, Tspan3, Tst, Tuba1c, Tuba4a,
Tubb5, Tubb2b, Txn2, Uba52, Ubald1, Ubc, Ubxn1, Uchl1, Ucp2, Uqcr11, Vamp2, Vcp, Ybx3, Ywhab, Ywhag, Ywhah, Ywhaz, Zfp580

Study: GSE2739
